Organism: Mus musculus
Source: Enrichr library HDSigDB Mouse 2021
Set type: gene signatures collected for Huntington's disease research
Resource: https://www.hdinhd.org/

Genes (797):
A4galt, Aanat, Abcb6, Abcd1, Abcd4, Acadvl, Acox2, Adam33, Adamts10, Adamts2, Adra2c, Adrb2, Aen, Ager, Agfg2, Agpat2, Ahsa1, Ak1, Akap8l, Akt1s1, Anapc16, Angpt2, Ankle1, Ankrd13d, Ankrd35,
Ankrd37, Ano2, Anpep, Apex2, Apoa1, Arap1, Arhgap45, Arhgef19, Arid5a, Arl6ip4, Arpc1b, Arrb2, Asprv1, Atf4, Atg4b, Atoh8, Atp13a1, Aup1, Aurkc, Axin1, Axl, B4galnt4, Bace2, Bag3, Banp,
Bcam, Bcat2, Bcl3, Bcl6, Bcl6b, Bnipl, Boc, Brat1, Brd4, Bri3, Bsg, C1qtnf12, Capn2, Card10, Card14, Card9, Casp1, Casp4, Casp7, Cbx2, Ccdc102a, Ccdc194, Ccdc9, Ccer2, Cchcr1,
Ccl17, Ccnd3, Cd151, Cd180, Cd320, Cd37, Cd4, Cd63, Cda, Cdc45, Cdk10, Cdk11b, Cdk2ap1rt, Cdk2ap2, Cdkn2c, Ceacam19, Cebpb, Cebpd, Cel, Celsr1, Cfb, Cfd, Cgas, Chdh, Chek2,
Chic2, Chrna10, Chst14, Cks2, Clcf1, Cldn5, Cldn7, Clec18a, Clu, Cmtm3, Cnot12, Cnot3, Col5a3, Colgalt1, Cops9, Cotl1, Cpne1, Cpt1b, Cracr2b, Creld1, Csf1, Csk, Cstb, Ctdsp2, Cuzd1,
Cxcl16, Cxcr4, Cxxc1, Cyba, Cyp2s1, Dancr, Daxx, Dcxr, Ddah2, Ddit4, Ddit4l, Ddx27, Dedd, Dedd2, Dhrs3, Dhrs4, Dhx34, Disp1, Dll4, Dmpk, Dmrtc1a, Dnajb1, Dnase1l2, Dock6, Dok1,
Dpagt1, Dpp7, Dpp9, Dram1, Dtx2, Dtx3, Dtymk, Dusp23, Dusp9, Dvl1, Dxo, Dync2i2, E2f4, Ebi3, Ece1, Efemp2, Efna4, Efnb1, Egfl7, Egfl8, Ehbp1l1, Ehmt1, Eif1ad, Eif3g, Eif4ebp1,
Emp3, Emx2, Engase, Entr1, Epha2, Ephx1, Epor, Eps8l1, Esam, Ethe1, Eva1b, Evc2, Eya2, Ezhip, Ezr, Faap20, Fads3, Fam167b, Fam181b, Fam229a, Fam43a, Fbln1, Fbxl7, Fbxo2, Fbxo46,
Fcgrt, Fes, Fgf17, Fgr, Fhod1, Fitm1, Fiz1, Fkbp10, Fkbp4, Fkbp5, Flt4, Fndc11, Foxd1, Foxd4, Foxf1, Foxf2, Frat1, Frat2, Fstl3, Ftsj3, Furin, Fxyd5, Fyn, Fzd2, Fzd4,
Fzd8, Fzd9, G0s2, Gabrr2, Gak, Galm, Garem2, Gas2l1, Gatad2a, Gdf1, Gdpd3, Gem, Ggt5, Gimap1, Gimap3, Gipc3, Git1, Gja4, Gli1, Glis2, Gmfg, Gnb2, Gnrh1, Gper1, Gpr137,
Gpr35, Gpr4, Gps2, Gpsm3, Gpx1, Gramd1a, Grn, Grtp1, Gsdmd, Gstm2, Gstm7, Gstp1, Gtf2e2, Gtf2ird1, Gzmm, Haus7, Haus8, Hdac10, Hdac7, Hdgf, Hebp2, Hes7, Heyl, Hhex, Hic1,
Hif3a, Higd1b, Hk3, Hlx, Hmbox1, Hmg20b, Hook2, Hp, Hsbp1l1, Hsd11b2, Hsf1, Hsf4, Hspa1a, Hspa1b, Hspa1l, Hspb1, Hspb2, Hspb9, Hvcn1, Hyal1, Icam2, Ier2, Ifi27l2b, Ift140, Ihh,
Iho1, Il10rb, Il15ra, Il17rb, Il2rg, Impa2, Impdh1, Inhbb, Inpp5d, Inpp5e, Inppl1, Irf1, Irf3, Irf5, Irf7, Isy1, Isyna1, Itga10, Itga7, Itgb5, Itpkb, Itpr3, Itprip, Jdp2, Jmjd6,
Kank2, Kat2a, Kat8, Kcne4, Kcnk6, Kif7, Klf15, Klhl17, Klhl21, Klhl6, Klk14, Klkb1, Kmt5a, Kri1, Lamb2, Lat, Lat2, Lats2, Lbx2, Lcn10, Lcn6, Lgals9, Lime1, Lman2l, Lpar2,
Lrp4, Lrrc3, Lrrc32, Lsm10, Lsmem1, Ltbp3, Ltbr, Lyl1, Macrod1, Mad2l2, Maf1, Maff, Manf, Map2k3, Map3k6, Map4k1, Mapkapk2, Max, Mbd3, Mcl1, Mcrip2, Med20, Med25, Mef2b, Mepce,
Metrnl, Mex3a, Mfsd2a, Mgat1, Mia, Micall2, Mier2, Miga2, Miip, Mknk2, Mlkl, Mmp9, Mmrn2, Mob2, Mob3a, Mob3c, Mov10, Mpz, Mras, Mroh6, Mrpl38, Mrps6, Msi1, Msx1, mt-Nd6,
Mt3, Mta2, Mtmr3, Mtss2, Myo1f, Naa10, Naaladl1, Nacc2, Nadk, Nags, Nanos2, Napsa, Nbeal2, Ncf4, Nectin2, Nelfa, Nfatc4, Nfe2, Nfil3, Nfkb2, Nfkbia, Niban2, Ninj1, Nop2, Nos3,
Notch4, Npc1l1, Nprl3, Nr1h3, Nrm, Nudc, Nudt16l1, Nudt17, Nupr1, Nxf1, Nxn, Nxt1, Odad3, Ogfr, Osbpl7, Otos, P3h1, P3h2, P3h4, P4ha2, Pabpn1, Pacsin2, Pafah1b3, Pak4, Pald1,
Palm3, Pard3, Pard6g, Parvg, Pbxip1, Pcbd1, Pcgf1, Pcolce, Pctp, Pde6g, Pdgfrb, Pdgfrl, Pear1, Per1, Pex6, Pgap6, Pgghg, Pgpep1, Pheta1, Phf1, Phf21a, Phf21b, Phldb3, Phpt1, Pik3cd,
Pik3r2, Pik3r5, Pkn1, Pkn3, Pla1a, Plaur, Plcb3, Plcg1, Plec, Plekhg2, Plekhh3, Plekhn1, Plekho2, Plin2, Plin4, Plin5, Plk1, Plod1, Pltp, Pmf1, Pml, Pnp, Pnpla2, Pnpla6, Pnrc1,
Podn, Pold1, Poldip3, Polr2h, Polr2j, Ppbp, Ppm1n, Ppp1r13l, Ppp1r14bl, Ppp1r18, Ppp1r3d, Ppp1r3g, Ppp4c, Prdm16, Prelid3a, Prickle3, Prkd2, Prob1, Proca1, Proser2, Prpf31, Prr14, Prr5, Prrg4, Prx,
Pspn, Ptbp1, Pth1r, Ptov1, Pus3, Pxdc1, Pxn, Pygo2, Qrich2, Rab13, Rab24, Rab32, Rab3il1, Rack1, Ramp1, Ramp3, Rarg, Rasal3, Rasgrp4, Rasip1, Rassf1, Rbm38, Rbm6, Rbms2, Rcc1,
Rcc2, Rce1, Rcn3, Recql4, Rela, Rep15, Rexo4, Rfng, Rfx1, Rfx2, Rgl2, Rgl3, Rgs19, Rgs9bp, Rhbdf1, Rhbdf2, Rhoc, Rhpn1, Rilpl2, Rin3, Ring1, Ripor3, Rnaseh2c, Rnf135, Rnf166,
Rnpepl1, Rpl36, Rplp1rt, Rps16, Rps19, Rps21, Rreb1, Rsad1, Rufy1, Rxra, S100a4, S100a6, Safb2, Sall3, Samd1, Sash1, Sat1, Sat2, Sbno2, Scamp2, Scarf1, Scarf2, Scrib, Sct, Scx,
Selenbp1, Sema3f, Sema4b, Serf2, Serpinc1, Serpinf2, Serpinh1, Sertad1, Sertad3, Sesn2, Sf3b4, Sgsm3, Sh3tc1, Shisa3, Sigirr, Sipa1, Sirt4, Sirt6, Sirt7, Six4, Six5, Slc12a7, Slc15a3, Slc17a9, Slc19a1,
Slc19a3, Slc23a3, Slc25a1, Slc25a39, Slc25a41, Slc25a48, Slc26a6, Slc39a11, Slc3a2, Slc41a1, Slc43a1, Slc43a3, Slc4a11, Slc50a1, Slc52a3, Slc5a3, Slc6a12, Slc6a13, Slc6a4, Slc75a1, Slc7a5, Slc7a9, Slco4a1, Slfnl1, Smarcd3,
Smco4, Smg5, Smg9, Smim3, Smo, Smox, Smtn, Snhg3, Snrpa, Snx33, Sorbs3, Sox12, Spaca6, Spacdr, Spag5, Specc1l, Spindoc, Spink8, Spmip10, Spout1, Spr, Sqor, Srarp, Srrt, Stard10,
Stard8, Stip1, Stk11, Stk11ip, Stk38, Stx11, Stxbp2, Sufu, Swap70, Syde1, Sytl4, Szrd1, Tacc3, Taf8, Tal1, Tbc1d2b, Tbx19, Tbx6, Tcap, Tceal9, Tcf15, Tcf3, Tcf7l1, Tcirg1, Tead2,
Tent5c, Tepsin, Tfap2c, Tgfb1, Tgif1, Tgif2, Thap4, Thoc6, Tigd5, Tle1, Tle3, Tlr5, Tm4sf1, Tmem100, Tmem150a, Tmem161a, Tmem176a, Tmem176b, Tmem216, Tmem219, Tmem44, Tmem54, Tmem71, Tmem81, Tmem91,
Tmem92, Tmt1b, Tmub1, Tnfrsf10b, Tnfrsf1a, Tnfsf12, Tnip1, Tnip2, Tor2a, Tor4a, Tpd52l1, Tpra1, Tpst2, Trabd, Traf2, Tram2, Trappc5, Trim12a, Trim28, Trim47, Trim6, Trim8, Trip10, Trmt1, Trnau1ap,
Trpm4, Tsc22d3, Tspan14, Tspo, Ttc28, Ttc38, Tuba1c, Txlna, Tyk2, U2af2, Ubac1, Ubald1, Ubald2, Ubap1, Ube2j2, Ubqlnl, Ubtd1, Uck1, Uimc1, Unc119, Unc93b1, Upk1a, Uqcc3, Usf2, Usp21,
Vasp, Vat1, Vegfb, Vmo1, Vps37d, Was, Wbp1l, Wdr45, Wdr6, Wfdc6a, Wfs1, Whr1, Xrcc3, Ykt6, Ypel3, Zc3h12a, Zcchc8, Zdhhc18, Zdhhc7, Zglp1, Zmynd8, Zrsr2-ps1

Set: PD Up-Regulated Genes In Human Prefrontal Cortex PMID29375298
Study: PMID:29375298
